MARK4 knockdown 96h PC3
Homo sapiens, Enrichr library L1000 Kinase and GPCR Perturbations

Set type: genes differentially expressed after knockdown, knockout, mutation or overexpression of the named gene
Resource: https://clue.io/

Up-regulated or higher (300):
HS6ST1, WAC, ERN1, BAIAP2L2, PDPR, TRAPPC2L, DLD, NUDT7, RDH8, NEURL1, IL21, FAM50A, ZFX, TEKT2, IBTK, TAAR3P, SLC8B1, NFATC4, ZNF471, CCDC186, CLDN14, ESRRB, GRIN2B, SPIN2A, RIBC2,
TRIM46, C5AR2, GTF2E1, ATP12A, GPR143, POFUT2, PAPPA, UPF1, DBP, SEC14L3, TEX13B, KSR1, HMG20B, PDE6B, PABPC1, RXFP3, DNAH2, RPN1, PRDM9, LOC389906, GPR50, IFNA6, IL23A, TMEM238L, ANTXR1,
PHF2, ATN1, LATS1, SLC35H1, CT55, NFKBIB, CLPX, IGLV6-57, INPP4A, DRD3, MRE11, PLA2G2F, B9D2, IFNAR1, ZNF518A, FGF20, HNF1A, ZNF550, RIMS2, INSRR, ZP2, ATP6V0A2, ZNF276, FN3K, PLSCR2,
NFYB, CDON, TNFRSF10C, TRMO, XYLB, RPS4X, PRDM16, HNF4A, ANKS1B, YWHAH-AS1, MCM3AP, LINC01558, KIT, ASAP3, CBLN1, RAP1GAP, LY6G6E, BMP8A, HCRTR1, CDKL5, CCT8L2, FGF3, TUB, ATP8B2, SPIDR,
LLPH, CSF2, CMA1, TUBGCP2, OR7C1, MAN1A2, TBX1, ELL, PCDHA5, ANKRD53, ADAM30, CA5B, B3GNT3, MSH3, KRT37, PXN, JMJD7, G6PC2, TNK1, RFX3, ULBP1, FOXN2, MMP25, PTPN6, MTMR12,
TRBV10-2, PVT1, NRF1, SLC6A6, FBXO24, MTMR10, ZNF197, NR6A1, DELEC1, PPP2R3B, RHPN1-AS1, OR2B6, FASTKD4, APOL5, DNAI2, SNPH, NCR2, OPRL1, IL5RA, PTPRJ, FBXW10B, FFAR2, NPAS1, TRIM3, TAF6L,
FAM110D, HSF2, EXD3, GMPR2, GPR32, PRLR, RAB40A, TRGV5, JAK3, AFF4, DKFZP434C153, PPP4R2, EFCAB6, OTUD7B, CD2BP2, PSG2, GRID2, LINC00474, GOLGA6A, ZNF768, PLD1, KLHL22, KCNJ14, GABRQ, C22orf31,
IREB2, DPP3, RPL29, STRN, JHY, MMP24, MAP4K5, ROBO4, MAPK14, RRP1B, SLC12A4, FLT3LG, MATN4, KDM8, CTC1, PTPN11, PRICKLE3, LOC100287483, CBL, EDAR, WNT6, FSTL4, WDR55, FAM86C1P, CDC14A,
ST20, PHF3, RPL7, TUBGCP5, CRYBB2, KRT38, STK38, RHEB, KCNC3, MAD2L1BP, POU6F1, ZSCAN12, ARFGEF2, PLEKHG3, SYDE1, DBR1, PRKACG, LOC100130331, EPHA1, WNT2, TPT1P8, HLCS, LRIT1, CBX8, RABL6,
BTG4, RPS3A, DSTYK, MAPKAPK5-AS1, PHAF1, ZNF208, RPS17, LMTK2, LOC100131298, FEM1B, PAX1, SLC25A30, GGA2, PPIA, SLC5A4, TPT1, HTR4, ZNF79, LLGL1, SEC23IP, PSG1, METAP2, ANKHD1, APAF1, TAS2R3,
BRAF, FGF22, LINC01565, OR12D2, SUPT4H1, KPNA5, HHIPL2, STS, PCDHB3, SP3P, JPH2, FAT2, GABPA, CDX4, ZBTB33, RPS10, TIAL1, PSG3, ETV7, CDC40, SIRT4, XIAP, TNNI3K, RRAGB, OSM,
MADD, CCDC93, PRKAA1, PLAAT2, CROCCP3, IL2, GDNF, TBC1D29P, HYDIN, HAUS7, GART, SGCD, SCNN1G, PHEX, MPG, ABCG4, FOXA2, LOC57399, H6PD, P2RX3, CRYGA, AIRE, AVPR2, TRMT9B, SLIT3

Down-regulated or lower (300):
ACSL6, ADAM22, ADAM7, ADAMTS20, ADCYAP1, ADD2, ADGRV1, ADPRH, AGGF1, AIPL1, AKAP6, AMOT, ANKRD40CL, AP3B2, APC2, ATP2B3, ATXN3L, B3GNT4, BAZ2A, BEST1, BMP10, BMP2K, BPESC1, BRS3, BSN,
BTBD18, C1QL1, CA5A, CABP1, CABP5, CACNG3, CALCR, CAPN5, CARD10, CARD14, CC2D1A, CCDC102B, CCDC30, CCR8, CDH20, CDH8, CDKL2, CELA2B, CERNA1, CHD2, CHD5, CHRNB4, CIITA, CLSPN, CNDP2,
CNGA1, CNKSR2, CNOT9, COLEC10, COX10, CRHR2, CRISP1, CRX, CRYBB2P1, CSNK1G1, CTNND2, CXXC1, CYP2C9, DCC, DGKB, DHRS7, DIAPH2-AS1, DIAPH3, DMPK, DNAJC24, DOHH, DRD2, DVL3, EBF2, EBNA1BP2,
EDDM3A, EDDM3B, EIF3F, ELSPBP1, EMILIN2, EPCIP, ERCC1, FAM106A, FAM114A2, FAM135A, FAM13C, FAM186A, FAM224A, FBXO4, FEV, FEZF2, FHL5, FLJ21369, FRAS1, FRS3, GABARAPL3, GABRA3, GABRA4, GALR1, GAS2L1,
GATB, GFM1, GFRA2, GNB3, GNRHR, GPR75, GPX5, GRIA1, GRIA3, GRM5, GUCY1B2, HAPLN2, HAUS5, HGFAC, HNRNPA3P1, HOXD3, HPCAL4, ICAM5, IFNA1, IFNA5, IFNW1, IFT70A, IQSEC2, JAKMIP2, KALRN,
KATNB1, KCNA10, KCNA6, KCNH4, KCNJ10, KCNJ13, KCNMB4, KCNV1, KCNV2, KDM4D, KIAA0087, KIAA1654, KIF24, KNL1, KRTAP2-4, L3MBTL1, LAMB4, LILRA1, LINC00652, LINC02249, LOC100127886, LOC100129648, LOC100505960, LOC100507164, LOC441204,
LOC92249, LRAT, LRRC40, LZTS1, MAGEB4, MAMLD1, MAPK4, MARK4, MAST2, MBD2, MCF2L2, MED25, MED8, METTL5, MGC13053, MGC4859, MKRN2, MLN, MORC1, MPPED1, MTMR7, MTOR, MYH15, MYO7B, NAG18,
NAT2, NCR1, NEUROD4, NFYC, NOL10, NPVF, NPY2R, NRDE2, OGG1, OR1A2, OR2B2, OR7A10, PAX3, PAX4, PCDHA2, PCDHB8, PCSK7, PDC, PDE6C, PDE6H, PGP, PHACTR4, PHF8, PLCD1, PNLIPRP1,
POLDIP2, PPEF2, PPP2R2B, PPP4R4, PRDM13, PRKAA2, PRO2964, PSG11, PTGDR, PTK2, PTPN18, PTPRN, PURG, R3HDM1, RAP2B, RARS2, RBM12B-AS1, RBM26, RER1, RFPL1S, RGS12, RND2, RNF17, RNF186, ROS1,
RREB1, S1PR2, SAG, SCAI, SEMA6D, SENP3, SETD3, SF3A3, SHOX, SIGLEC7, SIGLEC8, SLC25A31, SLC25A6, SLC9A5, SLITRK2, SMAD4, SMAD9, SMG5, SNAPC4, SNX29, SORCS3, SOX18, SP2, SPAG11B, SPO11,
SPRED2, SPTA1, SSTR2, ST8SIA3, SUPT6H, TAS2R13, TAS2R16, TDRKH, TENM4, TEX11, TEX12, TIGD6, TLR6, TMEM80, TNFSF12, TNKS, TOP3A, TP53AIP1, TRAPPC9, TRIM10, TRPC7, TRPM1, TSPO2, TTC38, TTLL5,
TTTY14, TTTY2, TUBAL3, U2AF2, UBA52, UNC13A, UNC93A, USP22, USP29, USP49, VPS50, WASF3, WDR62, ZFY, ZNF132, ZNF142, ZNF157, ZNF221, ZNF225, ZNF287, ZNF44, ZNF695, ZNF749, ZNF80, ZZEF1
